Perturbed factor: NANOG (DataSet_01_94)
Species: Homo sapiens
Database: KnockTF
Method: differential expression after knockdown or knockout of a transcription factor or cofactor; direction is not given

Most changed genes, in the source's order (500):
MT1G, MT1H, MT1X, GAL, MT1A, MT1F, FST, MT1E, UCA1, LMO1, SLIT2, SYT4, EPHA4, HEY2, FZD2, RASL11B, RAB20, NANOG, DLK1, TMEM88, ENC1, MT2A, GRPR, VASH2, TMEM158,
UTF1, SP5, MYC, EGR1, PAMR1, BTBD17, PKDCC, VLDLR, AASS, USP3, COL6A1, JADE1, CNMD, SIRT1, IFITM1, MACROH2A2, NPTX1, RIPPLY3, CORO2A, PRODH, PGM1, PIM2, PDLIM1, GYG1, GPR37,
ACTA1, OTX2, CLC, DUSP6, SDK2, SOX9, TERF1, IRX3, STC1, RAB17, VWF, FJX1, NOCT, ATF5, SUCLA2, LHX5, MRS2, OSBPL10, SLC16A10, GDF15, ODAD3, UPK1A, PAX6, CEBPZ, KCNK12,
COBL, LDB2, ID3, PTAR1, DPPA2, CD9, PHC1, FBXL16, THY1, GABBR2, CHSY1, PIF1, SERPINE1, TCL1B, USO1, SOX4, HHLA2, LGI1, HSPA2, FABP7, GAD1, IDO1, CNTNAP2, RPRM, CCL26,
FEZF1, NDRG1, PAWR, PLOD2, CHST4, ARRB1, AKAP7, TBC1D2, SHISA2, MSX1, PLPP3, FRZB, RRM2B, SFRP1, ANKRD37, GCNT2, EDIL3, PRKCQ, GPC3, MT1M, FAM124B, SCGB3A2, NMU, PCDH10, UGP2,
RENBP, SLC16A3, PCSK9, SOX8, IFITM3, INSIG2, ENPP1, NET1, CUZD1, HBA2, E2F2, NPW, NPAS1, LGALS1, JMJD1C, ATP1A2, RAB5A, POU5F1, GRB7, CCN1, ZMAT4, ONECUT1, CITED2, IGDCC3, PELI1,
RPRD1A, FGF2, DLL3, GPR160, HK1, MCEE, JARID2, P4HA1, CYP26A1, EEF1A2, AK3, LRIG2, PRKAB2, HESX1, NANS, FEZ2, GLI3, ARFGEF1, HPS3, USP44, SOX11, COL1A1, PKP2, LIMCH1, PRICKLE1,
NLGN1, FGF13, USP9X, DYNC2I1, ESPN, FOXO1, EPB41L2, SOCS1, ZNF770, INHBE, PDGFB, DPPA4, CLDND2, RBPJ, SLC7A5, NNAT, PLAAT5, CXCL5, PNMA2, SEZ6, TRIM6, DAPK1, NMRK2, TENT5B, OGDHL,
MAD2L2, GRAMD2B, SUSD2, DNMT3B, SNCAIP, NLGN4X, ETV5, UCKL1, APP, PLS3, GDF3, ARHGAP15, WDFY1, SIX3, NTS, TFPI, CCN2, FOXD3, DPPA5, FOXJ2, BAMBI, PYGL, MIAT, CGNL1, CRACR2B,
TMEM125, PAK1, WDR72, S100A10, SP8, MAPK10, HLTF, RAC2, SH2B3, TP53BP1, PDZD4, FOS, CHST8, VGF, GSTT2, ODC1, PPIC, EFNB1, NCOA4, ARHGEF3, COL6A2, IQGAP1, LOC100131138, GLS2, TRAF3IP2,
SLC44A1, CDR2, F12, TMEM145, ZNF518B, SNORA56, CNTN1, PPM1H, FGFRL1, UHRF1, ZNF425, TRIM71, NMD3, THBS1, IL27RA, CENPV, B2M, SLC4A11, DHRS3, MOB4, CLIP2, SH2D3A, INA, CCNA1, HSD17B8,
FRAT2, IQGAP2, ECT2, SGK1, MCL1, RAI14, P4HA2, SACM1L, CD46, KREMEN2, PYCARD, REEP5, LHX2, PDHX, LIMA1, RHBDD2, KCNS3, FLNB, HBA1, RASEF, ATOSA, PTPRN, RAB3IL1, DBNDD2, TNNC2,
CHCHD10, PMAIP1, ATP5PD, INO80D, SLC7A2, RGS10, TAP1, ECPAS, IGFBP5, AEBP2, KCNS1, SAV1, ZNF525, NDFIP2, CLDN11, B3GNT2, TM4SF18, HMMR, PXDN, ACBD3, FXYD5, PPP1R14A, COQ3, PABPC4L, WASL,
LRP8, PRRC1, ELP2, TSPAN7, DNAJB6, SLC35A5, RGMA, TMEM109, SFTA1P, LOC439949, NUAK1, PDIA5, TFAP2C, ZNF296, ZNF775, MACROD1, ELOVL4, RARRES2, RHOQ, PJA2, MAP4K3, SELENOM, SLC39A10, PANX2, RND3,
MPP1, GOLPH3L, STOX2, DDX21, PRKCH, MIB2, GPR176, ZNF423, IGFBP2, ZSCAN2, CDH2, GAS1, ANKRD28, SEC24D, GBGT1, RHOU, PEX7, NUDT15, EFS, MYLIP, HELZ, TUBB4A, CAVIN1, ASH2L, WFDC2,
EIF4A2, ANG, PGM2, CLPX, SNORA8, ECHDC3, CBR3, TCF7L2, RETSAT, EEIG2, ELL2, LACTB, METTL3, BARHL1, LOC388564, TPRG1L, DDX10, CLTRN, FBXO2, NLRP7, SLC7A14, LRRFIP1, CTCFL, FLVCR1, GNPTAB,
FHOD3, SEMG1, PTPRK, OSBP, ACAP1, ACOT8, THBS2, GPD1L, PDPN, MTA3, ZCCHC7, GOLGA5, DDX18, SMARCA4, AFF1, HOOK1, HLA-DPB2, SNAPC1, KATNA1, MBP, HMX2, CPT2, TBC1D23, GM2A, GPSM2,
TCF7L1, ITGA5, CAMKV, CD52, FKBP4, CCND1, GLS, GABRP, HLA-B, IGSF5, CDKN1A, LOC157627, NSG1, DUSP19, DHX36, LOC147727, MRPS31, PTBP2, PPFIA1, HRC, CAPG, BBS9, TPST2, ASGR1, MCU,
CDC50B, AKIRIN2, TPD52, PLPP1, ADCK2, MAP7, CAPRIN2, LMOD3, DUSP16, PLEKHB1, PKNOX2, ZNF827, KLKB1, PWWP2A, H3-3B, PIM1, LARP1, CHST13, MAPKAPK5, MYO1E, NIPA1, BMPR1A, MTFR1, BET1, BEST2,
RFLNB, PLA2G10, FAM162A, GAP43, RASIP1, SNX25, PPM1E, TOMM70, MED14, PEX1, ARCN1, KDELR3, MT1JP, ZNF398, PKM, PROCR, RRAS2, SPHK2, BCAR1, ITM2A, H2AJ, MSI1, COMTD1, ANKRA2, MLLT10
